Gene list: BC-28-NG89_0.1uM
Species: Homo sapiens
Database: Harmonizome dataset NIBR DRUG-seq U2OS MoA Box Gene Expression Profiles
Description: Dose=0.1uM, Insulin Sensitizers;PPARalpha Agonists;PPARgamma Agonists (Novartis)
Set type: drug perturbation
Association: gene-drug perturbation associations by differential expression of gene following drug perturbation
Measurement: gene expression by RNA-seq

Increased expression (3):
NONO, CCT7, NT5DC2
